CPC006 HT29 24H-imd 0354-10.0
Homo sapiens, Enrichr library LINCS L1000 Chem Pert

Set type: genes differentially expressed after treatment with a drug or compound
Resource: https://clue.io/

Up-regulated or higher (131):
- CDH3 (cadherin 3)
- DICER1 (dicer 1, ribonuclease III)
- PTGDR (prostaglandin D2 receptor)
- VWA7 (von Willebrand factor A domain containing 7)
- CACNA1D (calcium voltage-gated channel subunit alpha1 D)
- COL8A2 (collagen type VIII alpha 2 chain)
- CNKSR1 (connector enhancer of kinase suppressor of Ras 1)
- DAPK1 (death associated protein kinase 1)
- CAPN7 (calpain 7)
- ANP32A (acidic nuclear phosphoprotein 32 family member A)
- JPT2 (Jupiter microtubule associated homolog 2)
- JUN (Jun proto-oncogene, AP-1 transcription factor subunit)
- SMC1A (structural maintenance of chromosomes 1A)
- ZNHIT2 (zinc finger HIT-type containing 2)
- EDEM3 (ER degradation enhancing alpha-mannosidase like protein 3)
- COL1A1 (collagen type I alpha 1 chain)
- DNAJC6 (DnaJ heat shock protein family (Hsp40) member C6)
- PKP3 (plakophilin 3)
- MAPRE3 (microtubule associated protein RP/EB family member 3)
- PPP1CA (protein phosphatase 1 catalytic subunit alpha)
- DNMT3L (DNA methyltransferase 3 like)
- FAM53C (family with sequence similarity 53 member C)
- PMP22 (peripheral myelin protein 22)
- FOXO4 (forkhead box O4)
- DENND2D (DENN domain containing 2D)
- POLD4 (DNA polymerase delta 4, accessory subunit)
- CPD (carboxypeptidase D)
- CCDC144A (coiled-coil domain containing 144A)
- ATMIN (ATM interactor)
- AKR1C2 (aldo-keto reductase family 1 member C2)
- APOB (apolipoprotein B)
- FOXRED2 (FAD dependent oxidoreductase domain containing 2)
- CCL25 (C-C motif chemokine ligand 25)
- AASS (aminoadipate-semialdehyde synthase)
- MPIG6B (megakaryocyte and platelet inhibitory receptor G6b)
- GUCY1B1 (guanylate cyclase 1 soluble subunit beta 1)
- CDC14A (cell division cycle 14A)
- PAX4 (paired box 4)
- NOTCH1 (notch receptor 1)
- KRT4 (keratin 4)
- MAIP1 (matrix AAA peptidase interacting protein 1)
- IDUA (alpha-L-iduronidase)
- ENDOU (endonuclease, poly(U) specific)
- TRIM13 (tripartite motif containing 13)
- AKIRIN2-AS1
- AK2 (adenylate kinase 2)
- CYP2W1 (cytochrome P450 family 2 subfamily W member 1)
- ALG12 (ALG12 alpha-1,6-mannosyltransferase)
- CHRNA9 (cholinergic receptor nicotinic alpha 9 subunit)
- FSCN1 (fascin actin-bundling protein 1)
- GPR22 (G protein-coupled receptor 22)
- TAX1BP1 (Tax1 binding protein 1)
- CCR9 (C-C motif chemokine receptor 9)
- PRKAG2 (protein kinase AMP-activated non-catalytic subunit gamma 2)
- PPARG (peroxisome proliferator activated receptor gamma)
- GALR2 (galanin receptor 2)
- HNF4G (hepatocyte nuclear factor 4 gamma)
- NAXD (NAD(P)HX dehydratase)
- PMM2 (phosphomannomutase 2)
- PROS1 (protein S)
- NPBWR2 (neuropeptides B and W receptor 2)
- PRPF18 (pre-mRNA processing factor 18)
- ALDOB (aldolase, fructose-bisphosphate B)
- CLU (clusterin)
- ADRA2A (adrenoceptor alpha 2A)
- EPN2 (epsin 2)
- CEP76 (centrosomal protein 76)
- C6orf47 (chromosome 6 open reading frame 47)
- ERLIN1 (ER lipid raft associated 1)
- SIGLEC8 (sialic acid binding Ig like lectin 8)
- CASP6 (caspase 6)
- GRM7 (glutamate metabotropic receptor 7)
- FBXL12 (F-box and leucine rich repeat protein 12)
- SIRT3 (sirtuin 3)
- SPICE1 (spindle and centriole associated protein 1)
- PTK2B (protein tyrosine kinase 2 beta)
- TNFRSF11B (TNF receptor superfamily member 11b)
- HCRT (hypocretin neuropeptide precursor)
- ADCY2 (adenylate cyclase 2)
- HIGD1A (HIG1 hypoxia inducible domain family member 1A)
- GUCY1B2 (guanylate cyclase 1 soluble subunit beta 2 (pseudogene))
- DAP (death associated protein)
- TRAP1 (TNF receptor associated protein 1)
- GABRB3 (gamma-aminobutyric acid type A receptor subunit beta3)
- TOR1AIP1 (torsin 1A interacting protein 1)
- DCAF11 (DDB1 and CUL4 associated factor 11)
- ADCYAP1 (adenylate cyclase activating polypeptide 1)
- CBLL1 (Cbl proto-oncogene like 1)
- ACAN (aggrecan)
- CCKAR (cholecystokinin A receptor)
- GTF2H2B (general transcription factor IIH subunit 2B (pseudogene))
- HEMK1 (HemK methyltransferase 1, mitochondrial release factors N(5)-glutamine)
- HSPG2 (heparan sulfate proteoglycan 2)
- CDHR1 (cadherin related family member 1)
- DPM2 (dolichyl-phosphate mannosyltransferase subunit 2, regulatory)
- CHN1 (chimerin 1)
- CLPX (caseinolytic mitochondrial matrix peptidase chaperone subunit X)
- CYP2E1 (cytochrome P450 family 2 subfamily E member 1)
- SPACA9 (sperm acrosome associated 9)
- CREB1 (cAMP responsive element binding protein 1)
- SDHAF3 (succinate dehydrogenase complex assembly factor 3)
- ALDH7A1 (aldehyde dehydrogenase 7 family member A1)
- DCAF10 (DDB1 and CUL4 associated factor 10)
- H3C3 (H3 clustered histone 3)
- PLCE1 (phospholipase C epsilon 1)
- GCFC2 (GC-rich sequence DNA-binding factor 2)
- ANGPT2 (angiopoietin 2)
- SPATA6 (spermatogenesis associated 6)
- HSD17B11 (hydroxysteroid 17-beta dehydrogenase 11)
- ASRGL1 (asparaginase and isoaspartyl peptidase 1)
- CFH (complement factor H)
- FHIP2B (FHF complex subunit HOOK interacting protein 2B)
- MPC2 (mitochondrial pyruvate carrier 2)
- GTSE1 (G2 and S-phase expressed 1)
- ALDH1L1 (aldehyde dehydrogenase 1 family member L1)
- UNC93B1 (unc-93B1 regulator of TLR signaling)
- PLS1 (plastin 1)
- UTP25 (UTP25 small subunit processome component)
- CRBN (cereblon)
- TOX4 (TOX high mobility group box family member 4)
- CASP1 (caspase 1)
- ADH5 (alcohol dehydrogenase 5 (class III), chi polypeptide)
- CGGBP1 (CGG triplet repeat binding protein 1)
- CAPG (capping actin protein, gelsolin like)
- ZNF783 (zinc finger protein 783)
- RPA2 (replication protein A2)
- AGO2 (argonaute RISC catalytic component 2)
- EZH1 (enhancer of zeste 1 polycomb repressive complex 2 subunit)
- CAV2 (caveolin 2)
- APOE (apolipoprotein E)
- DSG2 (desmoglein 2)

Down-regulated or lower (229):
ABHD2, ACADL, ACSBG1, ACTA1, ACTB, ACTR5, ADAM3A, ADAM5, ADAMTS2, ADAMTS7, ADCY1, ADCY2, ADGRA2, ADGRE3, ADRB2, AFF1, AGGF1, AHCYL2, AKR1C1, ALAD, ALOX12, ALOX12B, ALOX5, AMBRA1, AMD1,
AMH, ANKHD1, ANKLE2, ANKRD12, ANKRD2, ANXA3, AP4S1, APAF1, APMAP, APP, APPBP2, ARAP3, ARHGAP25, ARHGAP26, ARHGDIB, ARL1, ARMC8, ARSB, ASB1, ASB8, ASNS, ASTN1, ATP5MJ, ATP6V1D, ATP8B4,
ATRX, AXIN1, BABAM2, BACH1, BBIP1, BCAR3, BCL6, BDH1, C14orf93, C7, CACNA1I, CACNG1, CACNG2, CALCRL, CALM1, CALR, CALU, CAPN3, CAPZA1, CASK, CCL18, CCL19, CCL22, CCNC, CCNK,
CD164, CD47, CD84, CD86, CDC123, CDC14A, CDC16, CDH18, CDHR5, CDKL3, CDKL5, CENPA, CES3, CETP, CHD9, CHML, CHRNA4, CHST3, CIAO3, CLDN11, CLEC5A, CLSTN1, CMA1, CNOT4, COA1,
COL4A6, COL5A1, COLEC11, COPB2, COX5B, COX6A1, CRK, CRYAA, CRYAB, CRYZ, CTNNA1, CYP1A1, DAXX, DBN1, DCAKD, DDOST, DEGS1, DLX4, DNASE1L1, DOT1L, DUSP3, DYNC1H1, DYNLL1, EED, EGFR,
EIF4EBP1, EIF4G1, ELAC1, ELAVL4, ELMO1, ELOVL5, ENPP1, EPX, ESRRA, FBXW4P1, FCAR, FERMT2, FGF18, FIRRM, FKBP14, FLAD1, FLJ11292, FOLH1, FRAT2, FUBP1, FUT2, FXYD3, FXYD7, GABRG2, GAS2,
GAS7, GDF2, GFI1B, GGTLC2, GK, GMIP, GNAS, GNB3, GPX7, GRIA3, GRK3, GTF2A1, GTF2E2, GUCA2B, GUCY1A2, H2AC6, H2AC8, HAMP, HMGCS1, HNRNPC, HPCA, HROB, HS6ST1, IFNA2, IKBKB,
IKBKE, IL1R1, JMJD6, KIF14, LAGE3, LBR, LHCGR, LRRC41, LSR, MACF1, MYL9, MYO1F, NENF, NR1H2, NRAS, NRP1, NRSN2, NRTN, NTRK2, NUP133, OPLAH, OXCT1, P2RY14, PAFAH1B3, PIP4K2B,
PLCB3, PMS2P3, POLG2, PSME2, PTPRC, RAB27A, RBCK1, RPN1, SACK1E, SLC35F2, SLC37A4, SMC4, STAT5B, TDRD3, TFDP1, TGFBR2, TIMM17B, TMEM230, TMEM267, TOR1A, TRAM2, TXNL4B, UBE2L6, WASF3, ZC2HC1C,
ZNF821, ZNF862, ZSCAN18, ZSCAN2
